Organism: Homo sapiens
Source: CM4AI KOLF21J CRISPRi Gene Perturbation Atlas, Harmonizome

Up-regulated genes (240):
AADACL3, ABCA4, ABCA6, ABCB11, ABCG5, ACKR5, ACTL8, ADAM15, ADAM18, ADAM7, ADAT3, ADGRA3, ADNP, ADTRP, AIPL1, AIRE, AKNAD1, ALDOB, ALOX15, ALPG, ANGPTL3, ANKRD13B, APOBEC1, AQP6, ASCL3,
ATOH1, ATRAID, B3GNT6, BPTF, BRDT, C10orf90, C11orf96, C17orf107, C19orf67, C1GALT1C1L, C1orf232, C1QTNF1, C6orf58, C8orf48, CALHM3, CAPN8, CASP9, CASQ1, CATIP, CBX7, CBY2, CCDC154, CCDC187, CCDC38, CCDC83,
CCL19, CCN5, CD226, CD28, CD300LF, CDKN2A, CEACAM8, CEBPE, CELF3, CERKL, CES4A, CFAP251, CFAP61, CIMAP1C, CLCN1, CLEC4D, COX7B2, CRYBB3, CRYBG1, CSNK2A3, CTRC, CXCL16, DLST, DMP1, DNASE1L2,
DQX1, EGR2, ELMOD1, ENPP7, EPG5, EPHX4, ERICH6, ERVW-1, EZHIP, FAIM2, FAM81B, FBXL8, FCGR2B, FGF9, FIBIN, FPR2, FRG2C, G6PC2, GAGE12H, GCSAM, GNAO1, GPR26, GPX5, GPX6, GRID2,
GUCY2D, H1-6, HAPLN4, HAS3, HBE1, HHATL, HNF4A, HNMT, HORMAD1, HRH4, HS3ST4, IFT54, IFT88, IL22RA1, INHBB, IRAG2, IRX5, ITPK1, KAZALD1, KCNA6, KLHL33, KRT15, LDHAL6B, LINC02798, LOC124903372,
LRRC61, LRRN4, LTB4R2, MAGEA2, MAGI2, MAJIN, MAL, MAP1LC3C, MAPK11, MBOAT4, MEPE, METRNL, MIP, MLN, MYOZ2, MZB1, NIPAL4, NMNAT3, NMUR1, NOTCH2NLB, NPY2R, NTRK2, NUDT10, NUP153, NUTM2F,
NYX, OCLN, OR10A2, OR10G3, OR13G1, OR1B1, OR4D10, OR52E5, OR52N5, OR5H2, P2RX3, PAK2, PGA5, PGR, PHF24, PLEK, PLIN1, PLVAP, PPP1R16A, PRKAG3, PRR15L, PRSS57, PYM1, RABL3, RAPGEF3,
RAX, RERGL, RETNLB, REV3L, RGR, RGS9BP, RHCG, RNF169, RP1, RSPO3, RYK, S100A9, S100B, SARNP, SCIN, SELE, SERPINC1, SLC17A8, SLC20A2, SLC22A24, SLC22A6, SLC25A47, SLC2A5, SLC38A3, SLF1,
SMIM22, SMIM38, SMLR1, SMPD1, SOWAHA, SOX8, SQOR, SST, ST6GALNAC2, STEAP4, TACR2, TBATA, TEX101, TEX38, TG, THEMIS, TMEM108, TMEM254, TMPRSS11E, TMX1, TRIM17, TUBA3D, TWIST1, ULBP2, VAV1,
VSIR, VWA3B, WDTC1, WFDC11, YPEL4, ZBTB22, ZC3H13, ZFP36L1, ZIM2, ZNF541, ZNF623, ZNF726, ZNF804B, ZNF98, ZSWIM2

Silenced gene: ATP6V0A2
